Gene list: Prox1-Egfp Investigate Lymphatic Vasculature GSE150041 1
Species: Mus musculus
Database: Enrichr library RNAseq Automatic GEO Signatures Mouse
Study: GSE150041
Set type: genes differentially expressed between conditions of a GEO RNA-seq study

Up-regulated or higher (250):
Espl1, Nrros, Cdkl2, Gm9958, Sec22c, Esm1, Ace2, 4930555G01Rik, Trdv4, Cd44, Nmnat2, Pbx4, AB124611, Iqgap3, Cfap74, Tspan8, Dio2, Trim30d, Myo5a, Cilk1, Ttc24, Arhgap11a, H3c14, Sh2d2a, Gm15626,
Sarm1, Robo1, Bdnf, Shc2, Cracr2a, Slc27a6, Rptn, Tyro3, 6430550D23Rik, Snx7, Fcgr4, Xkr5, Rab32, Adamts2, Nxpe5, Gria3, Trem2, A630076J17Rik, Fut2b, Gm16103, Sla2, Ddhd1, Adamtsl2, Tsc22d3, Dlg2,
Slc15a3, Mmp19, Pigw, Galnt12, Ush1g, Pard6b, Tlr13, Rab36, Mefv, Tnn, Btk, Gpr17, Rnf24, Havcr2, Ube2c, Tnfrsf9, Or5b98, Rnase9, Tyrp1, Or6b3, Cmtm2a, Tgfbr1, Ttc39c, P2ry13, Ms4a6b,
Ttc13, Snx20, Csf2rb, Kcnj15, Cenpu, Ero1b, Cdhr1, Xylt1, Gm18348, Atp6v0a4, Fer1l5, Dock2, Itgal, Clec4a1, Neurl1b, Serpina1b, Atp8b2, Syndig1, Ctla4, Gm42957, Lrp6, Klhl2, Siglec1, Uts2b, Dock8,
Prss12, Or6c204, Clec4e, Gm7663, Pilra, Prss34, Gzmb, Il21r, Naip6, Aplp1, Odam, Gm9294, Ddx19b, Cd300a, Stxbp2, Parp11, Kcnh1, P4ha3, Gm16184, Ifi27l2b, Kif5c, Piwil2, Psrc1, Nrg1, Hrh1,
Gm18943, Spats1, Vmn1r91, Crlf1, Slc13a4, Cimip3, Gm12180, Xkr6, Kif2c, Lcp1, Cd276, Padi2, Or4p18, Serpine1, Map6, Cxcl3, Pigb, Bend6, Dnmt3c, E2f1, Masp1, Tdrd1, Sh2b2, Treml4, Ifi204,
Gabrr2, Gypa, Vmn1r51, Smim13, Wdr27, Ifi206, Rsph10b, Hephl1, Fam177a, Ect2, Gpr176, Asap3, Enpp1, Fcer2a, Gm13136, Sowaha, Mia, Ezh2, Ccdc8, Mfsd2a, Gm20945, Myo7b, Matn3, Gm7481, Xylb,
Gm10797, Cd200r1, Incenp, Sh3rf3, Gda, Gm13870, Bcat1, Il1rl2, Bmpr1b, Edem1, Ccr2, Spc24, Kdm4d, Brca1, Ifnlr1, Rasgef1a, Gpr68, Snx10, Atp23, Enah, Cxcr4, Gm10118, Rflna, Heatr9, Tpx2,
Phyhd1, Ifi209, Adam5, Pclaf, Cdc25c, Col27a1, Trip13, Tnfrsf17, 2810408A11Rik, Hcls1, Taar7a, Zbtb40, Bhmt1b, Pramel17, Arsi, Clec5a, Klrg2, Vmn2r9, Cxcr6, Ms4a14, C1qtnf3, Phf21b, Tecta, Gmip, Hsfy2,
Fbxw10, Adamts8, Chrnb2, Fam186a, Uhrf1, Kntc1, Inhba, Plppr3, Ogfrl1, Or8b4, Nr1h4, Arhgef4, Chn2, Dnah1, Cd300e, Cds1, Rnf121, Apobr, Svep1, Gm26937, Slc13a3, Sdk2, Lpin3, Epm2a, Haspin

Down-regulated or lower (250):
Mfap1b, Hmg20a, Rpl32, Rpl31-ps8, Mustn1, Fau, Taf9b, Rpl13a, Zfp386, Mcm4, Btf3, Rpl10, Cdk5rap1, Alkbh6, Fam32a, Rpl13-ps1, Qtrt1, Gstp1, AW011738, Fbxo5, Ubb, Dnajc24, Cnot10, Vamp2, Aldh2,
Nemf, Ift38, Nudt17, Pfdn5, Ubb-ps, Tmbim4, Rchy1, Pcnt, Rai2, Rassf10, Commd10, Abhd6, Rps9, Magoh, Trip6, Mphosph6, Ranbp6, Tdp2, Ddrgk1, Dcaf11, Prpf40b, Ccl27a, Parl, Lin52, Mgst1,
Cox7a2l, Gtf2a2, Pigo, C87436, Rpl14, Rsl1d1, Gadd45g, Cdc16, Acbd4, Polm, Pold2, Rarb, Ccdc32, Eif4a2, Cnbp, Gprasp2, Rpl30, Wdr6, Myg1, Atp6-ps, Aldh9a1, Gabarapl1, Rwdd2a, Chtop, Rplp0,
Dis3l2, Fam234b, Gm15427, Rnf7, Zfp367, Cdc40, Rpl37a, Rbmx2, Gm9843, Commd5, Tmed4, Ramac, Rpl18a, Cdip1, Atraid, Hnrnpa1, Rpl10a-ps1, Nop53, Dctn6, Oard1, A430005L14Rik, Ift52, Nrde2, Pnpt1, Rpl26,
Zfp382, Zfp518a, Cdkn1b, Atp6v0e2, Rpl35a, Itga3, Tm6sf1, Dek, Fbxo21, Impdh2, Rpl35, Zbtb20, Rps25, Cd82, Rps27, Thoc3, Irf6, B630019K06Rik, Selenom, Trim13, Spint2, Rabac1, Birc2, Nub1, Rps19,
Zfp84, Rps23-ps1, Lifr, Tiprl, Arln, Zfp445, Exosc7, Hnrnpul2, Rpl22, Naxd, Rbm3, Tha1, Tec, Zdhhc4, Esf1, Ppan, Cox16, Mageh1, Rpl22l1, U2af1, Dnajb1, Ubox5, Rps27a, Tomm34, Cbx7,
Trmt10c, Lsr, Kazald1, Spata24, Serp2, Dvl2, Ing1, Srsf6, Rnf167, Rps6, Bmyc, Abt1, Zmat2, Armcx4, Oaz2, Syf2, Rpl21, Rps24, Rps14, Gm7536, Tmem86a, Pcp4l1, Rpl3, Rpl27a, Ascc1,
Lyar, Gatc, Wbp2, Hacd3, Zfp467, Rps3a1, Wbp1, Zfp867, Pnn, Nsmce2, Trmt10b, Fis1, Nol7, Gm15459, Ufl1, Tcp11l2, Gstm1, Net1, Eef1a1, Eny2, Letmd1, Rps12-ps3, Psmb1, H2-T11-ps, Hap1,
Rps16-ps2, Med24, Rpl6, Uba52rt, Ciao1, Rpp30, Spr, Bsg, Dnajc8, Adh5, Bcap29, Gm8186, Zfp110, Ppl, Hat1, Cirbp, Rpl4, Ddx47, Nelfcd, Farsb, Nap1l3, Tusc2, Mill2, Slc75a1, Dpy30,
Rpl23a, Prdx4, Impact, Pias1, As3mt, Phf2, Pet100, Rps15a, Rps7, Scaper, Tmem205, Mphosph10, Pcca, Zfp36, Igf2, Rpl13, Rps29, Vma22, Ccar2, Rpl36, Rpl5, Abhd10, Lrrc40, Rdm1, Il15ra
